Organism: Homo sapiens
Source: Harmonizome dataset Tahoe Therapeutics Tahoe 100M Perturbation Atlas
Set type: drug perturbation
Association: gene-drug perturbation associations by differential expression of gene following drug perturbation
Measurement: gene expression by RNA-seq

Increased expression (100):
HSP90AB1, STC1, HSPA5, DGKD, VIM, FAM13A, ANKRD11, NDRG1, ASPH, CREB5, OGA, LDHA, CXCL8, PABPC1, DST, ATP13A3, AVL9, TNNC1, SMAD3, HELZ, FTL, AKAP9, CANX, NAMPT, RASA2,
COG5, CD44, SBF2, FNDC3B, NPM1, DOCK5, GARS1, ITGA2, RTN4, GOLGB1, PJA2, IGF2BP3, ZNF292, ZNF395, LRRC49, SEC23A, GOLGA4, PRRC2C, HSPD1, MXI1, DLG1, ENO1, NFE2L1, EEF2, TXNIP,
SMYD3, CALM1, SAMD4A, PHF21A, LPP, MAP3K2, HSP90AA1, ELL2, MBNL1, SFXN1, YWHAZ, SETD5, AP3B1, ALCAM, RAI1, ANXA2, TPM3, KMT2E, CADM1, EGFR, RLF, MAST4, PRELID2, KLF7, TNFRSF10B,
PDIA3, RFX8, ANK2, MDM2, PPFIBP1, HIF1A, SPRED1, ANKRD17, TEAD1, AHNAK, GLIS3, SEC24D, BBS9, ERO1A, COPA, SET, ETS1, WDR26, PALM2AKAP2, PRKCSH, NAP1L1, NEDD4L, TTC3, MYH9, SKIC3

Decreased expression (100):
IGFBP3, FN1, ZC3HAV1, GAPDH, GRB10, NALF1, COL6A3, HLA-B, NLGN1, SEMA3A, TMSB10, IGFBP5, TIMP3, PDE4D, IFIT2, IFIT3, SEMA5A, KYNU, IGF2, PRSS23, NAV1, RIGI, HS6ST3, KCNQ5, IFIH1,
ACTG1, CD55, CLMP, CYP1B1, WARS1, POTEF, EXT1, DDX60, RAB7A, RABGEF1, SDK1, WSB1, AHR, P4HB, AUTS2, B2M, COL5A1, OASL, ROBO2, TENT5A, PMAIP1, PTPRG, OXR1, ZNF804A, DHRSX,
TGFBI, PARP14, ZSWIM6, ENO2, RSAD2, PSD3, COL8A1, ISG15, SEMA3D, PTK2, GNB1, HLA-A, SYT1, TPT1, ASPM, EYA4, EGR1, HSP90B1, INTS6, PTPRK, IQCJ-SCHIP1, HERC5, HNRNPA2B1, PHLDA1, MAML3,
DMD, RPS6KC1, TANC2, XYLT1, BMPR2, TENM3, PDE10A, AOPEP, TIMP1, SERPINE2, PXDN, SAMD9, PTPRD, IFI44, ADAMTS6, SCMH1, SLC7A11, NRXN3, CCL5, IMMP2L, RPS11, SOX5, HLCS, GLCCI1, PRR16

Set: Ralimetinib dimesylate_H4
Ralimetinib dimesylate perturbation in H4 cell line (Tahoe Therapeutics)
